Silenced gene: ARHGEF10L
Species: Homo sapiens
Database: CM4AI KOLF21J CRISPRi Gene Perturbation Atlas, Harmonizome

Up-regulated genes (287):
A4GALT, ACOX1, ACTL10, ADAM33, ADGB, ADGRD1, ADIPOQ, AKR7A3, ALDH7A1, ALDOB, AMBN, AMER3, ANGEL1, ANKK1, ANXA8, APOF, APOH, AREL1, ARHGAP44, ARL14EPL, ARL5C, ARRB1, ART3, ASB14, ASB4,
ASCL2, ATP2B3, B3GNT4, B4GALT3, BCL9L, BTBD19, C17orf107, C2CD4D, C5orf46, C6orf58, C9, CABCOCO1, CAPN9, CASP9, CAV2, CCDC87, CCDC97, CCL15, CCL27, CCN5, CD160, CD6, CD70, CD8A, CEBPE,
CEL, CEP250, CEP295NL, CERS3, CGGBP1, CHRDL2, CHRM1, CLDN16, CLEC18A, CNPY3, CNTF, CPLANE2, CRTAM, CRYBB3, CST7, CTNNA1, CXCL2, CYP1A1, CYP3A43, DDX23, DHRSX, DHX29, DNA2, DPP3, DRC4,
DSG3, DUOXA1, EBI3, ERI2, ERLN, ERN2, FAM110D, FAM187B, FAM222A, FAM90A26, FAU, FBXW9, FCRL2, FGF7, FGFBP1, FOLR3, FSD1, GALR3, GBX2, GFI1, GGN, GJB3, GNLY, GOLGA6A, GOLGA8K,
GOLGA8Q, GPRC6A, GRAPL, GYPE, H2BC1, H3-7, HBA2, HCRT, HDC, HMGN4, HNRNPUL1, HOATZ, HSPG2, HTR3E, IGF2, IL36R, IL6, INTS10, IPO9, ISG15, KBTBD7, KCNA6, KCNE2, KCNJ9, KL,
KLHL35, KLRG1, KLRK1, KRT222, KRT3, KRT7, KRTAP5-2, LAMB4, LHX9, LIPH, LOC124900192, LORICRIN, LOXL4, LRRC36, LRRC43, LURAP1L, LY96, LYG2, MAPK8IP2, MAPT, MBLAC1, MCCD1, MCM3AP, MEPE, METRNL,
MICA, MLN, MRPL37, MS4A4E, MUC13, MUC22, MYCBPAP, MYEOV, MYO1A, MYO1G, MZB1, NDST4, NDUFAF8, NET1, NEU4, NFIX, NKX6-3, NPR3, NSF, OASL, OLIG1, ONECUT3, OOSP1, OR52E6, OR52H1,
OR52N2, P2RX6, PAK5, PASD1, PAX2, PDC, PDE4B, PGAM1, PGAP6, PHACTR3, PHC1, PIGC, PIGO, PIH1D1, PIM1, PIWIL3, PLIN1, PNMA6F, PPEF1, PPIB, PPP1R27, PPP1R3G, PRG4, PRKCI, PRR4,
PTAFR, RAB36, RABGAP1, RAD21L1, RBP3, REEP2, REG4, RFPL2, RHCG, RHEX, RNF222, ROPN1, RPS4X, RRM1, RSPH4A, SACS, SCNN1D, SCNN1G, SEPTIN5, SERPINB2, SH2D6, SIGLECL1, SIRPG, SLC12A3, SLC22A1,
SLC22A25, SLC22A8, SLC24A5, SLC26A5, SLC26A9, SLC36A3, SLC6A2, SLC71A1, SLCO2B1, SMC1B, SMIM40, SNTN, SNX22, SNX32, SPMIP9, SPRY3, SSH3, SSTR3, ST6GALNAC1, STING1, STMN4, STRADA, SYNC, SYNCRIP, TACSTD2,
TAF9B, TAS2R19, TBC1D15, TBX18, TBXA2R, TBXT, TENT5D, TIMP3, TLR8, TMEM100, TMEM276-ZFTRAF1, TMEM39A, TMIGD2, TSPAN1, TSPAN19, TTLL13, TUBA4B, TUBB8, TWIST1, UBXN10, USP1, USP17L7, VAV1, VSIG10L2, WDR12,
WEE2, XCR1, XPO4, XRN1, YRDC, ZIC5, ZNF160, ZNF366, ZNF729, ZNF829, ZNF98, ZSWIM7
